CPC017 A549 6H-mg-132-10.0
Homo sapiens, Enrichr library LINCS L1000 Chem Pert

Set type: genes differentially expressed after treatment with a drug or compound
Resource: https://clue.io/

Up-regulated or higher (117):
ADGRE5, ADGRL4, ADH5, ALOX5AP, AP2S1, APEH, APOE, ARC, ASRGL1, BEX4, BSPRY, BTD, C11orf71, C2CD5, C5, CACNA1G, CALM3, CAT, CBLL1, CCDC59, CCDC6, CCKBR, CCL18, CCL25, CDC14A,
CDH3, CEP68, CEP72, CFAP68, CLU, CNOT6, COL8A2, CORO1A, COX16, CUL4B, CYP2W1, DDX28, DICER1, DNAJC6, DRD2, EAF2, ELAC2, EMC7, ENSA, FBXL12, FCGR2A, FN1, FOXC2, FOXRED2, GOSR1,
GRN, HADHA, HNF4G, HSP90B1, HSPH1, HUNK, HUS1, ICAM3, IGFBP1, IGHM, ITGA4, JPT2, KAT6B, MAIP1, MELK, MIA2, MNAT1, MPC2, MVB12B, NCR3, NOS3, NPEPL1, OGFOD1, OGT, OR10J1,
OTULINL, PCLAF, PHGDH, PHKB, PKLR, PKP3, PLXDC1, PLXNA1, PPP1CC, PRCP, PRNP, PTGDR, PTK2B, PTMA, PTPN21, PWP1, RASGRP2, REEP4, RFPL2, RFX1, RGS5, RPA1, RPL18, SLC25A13, SNCA,
SOX11, STX1A, TAF4, TAF6, TAOK1, TCERG1, TERF2IP, TLCD3A, TOX4, TRIM13, UBE2C, UBQLN2, VWA7, WNT7A, WSB2, YIPF1, ZNF586

Down-regulated or lower (97):
- AAAS (aladin WD repeat nucleoporin)
- ABCC6 (ATP binding cassette subfamily C member 6)
- ABHD5 (abhydrolase domain containing 5, lysophosphatidic acid acyltransferase)
- ACTR5 (actin related protein 5)
- AIMP2 (aminoacyl tRNA synthetase complex interacting multifunctional protein 2)
- AKT3 (AKT serine/threonine kinase 3)
- AKTIP (AKT interacting protein)
- ARAP2 (ArfGAP with RhoGAP domain, ankyrin repeat and PH domain 2)
- ARHGAP25 (Rho GTPase activating protein 25)
- ARID3B (AT-rich interaction domain 3B)
- ARID5B (AT-rich interaction domain 5B)
- ARNT (aryl hydrocarbon receptor nuclear translocator)
- ASB1 (ankyrin repeat and SOCS box containing 1)
- ASCL1 (achaete-scute family bHLH transcription factor 1)
- ASMT (acetylserotonin O-methyltransferase)
- ATF4 (activating transcription factor 4)
- ATP2A2 (ATPase sarcoplasmic/endoplasmic reticulum Ca2+ transporting 2)
- ATP6V0E1 (ATPase H+ transporting V0 subunit e1)
- ATP6V1C1 (ATPase H+ transporting V1 subunit C1)
- B3GALT1 (beta-1,3-galactosyltransferase 1)
- B4GALT7 (beta-1,4-galactosyltransferase 7)
- BABAM2 (BRISC and BRCA1 A complex member 2)
- BAIAP3 (BAI1 associated protein 3)
- BBS7 (Bardet-Biedl syndrome 7)
- BHLHE40 (basic helix-loop-helix family member e40)
- BMP7 (bone morphogenetic protein 7)
- CACNA1I (calcium voltage-gated channel subunit alpha1 I)
- CASKIN2 (CASK interacting protein 2)
- CCL5 (C-C motif chemokine ligand 5)
- CD44 (CD44 molecule (IN blood group))
- CEND1 (cell cycle exit and neuronal differentiation 1)
- CEP97 (centrosomal protein 97)
- CHD3 (chromodomain helicase DNA binding protein 3)
- CHN2 (chimerin 2)
- CLPP (caseinolytic mitochondrial matrix peptidase proteolytic subunit)
- COPB2 (coat protein complex I subunit beta 2)
- COPZ1 (coat protein complex I subunit zeta 1)
- CPNE6 (copine 6)
- CRYZ (crystallin zeta)
- DAXX (death domain associated protein)
- DNAH3 (dynein axonemal heavy chain 3)
- DNAJB1 (DnaJ heat shock protein family (Hsp40) member B1)
- DNPH1 (2'-deoxynucleoside 5'-phosphate N-hydrolase 1)
- DR1 (down-regulator of transcription 1)
- DRD1 (dopamine receptor D1)
- DSP (desmoplakin)
- DUSP4 (dual specificity phosphatase 4)
- EHMT1 (euchromatic histone lysine methyltransferase 1)
- ELK4 (ETS transcription factor ELK4)
- EPAS1 (endothelial PAS domain protein 1)
- ESRRA (estrogen related receptor alpha)
- EVA1B (eva-1 homolog B)
- EYA2 (EYA transcriptional coactivator and phosphatase 2)
- EZR (ezrin)
- FAM135A (family with sequence similarity 135 member A)
- FDFT1 (farnesyl-diphosphate farnesyltransferase 1)
- FEZ2 (fasciculation and elongation protein zeta 2)
- GH1 (growth hormone 1)
- GPRASP3 (G protein-coupled receptor associated sorting protein family member 3)
- GYG2 (glycogenin 2)
- HADH (hydroxyacyl-CoA dehydrogenase)
- HARS1 (histidyl-tRNA synthetase 1)
- HEBP1 (heme binding protein 1)
- HESX1 (HESX homeobox 1)
- HLA-DMA (major histocompatibility complex, class II, DM alpha)
- HLA-DRA (major histocompatibility complex, class II, DR alpha)
- HLF (HLF transcription factor, PAR bZIP family member)
- HLTF (helicase like transcription factor)
- IL13RA1 (interleukin 13 receptor subunit alpha 1)
- INF2 (inverted formin 2)
- ING1 (inhibitor of growth family member 1)
- KCND3 (potassium voltage-gated channel subfamily D member 3)
- KDSR (3-ketodihydrosphingosine reductase)
- LDB3 (LIM domain binding 3)
- LINC01565 (long independently transcribed non-coding RNA 1565)
- METTL4 (methyltransferase 4, N6-adenosine)
- MSH6 (mutS homolog 6)
- NOC2L (NOC2 like nucleolar associated transcriptional repressor)
- NOSIP (nitric oxide synthase interacting protein)
- NPR2 (natriuretic peptide receptor 2)
- ODR4 (odr-4 GPCR localization factor homolog)
- P4HA2 (prolyl 4-hydroxylase subunit alpha 2)
- PGM1 (phosphoglucomutase 1)
- PIK3R4 (phosphoinositide-3-kinase regulatory subunit 4)
- PMAIP1 (phorbol-12-myristate-13-acetate-induced protein 1)
- POLD4 (DNA polymerase delta 4, accessory subunit)
- POP4 (POP4 ribonuclease P/MRP subunit)
- PSMG1 (proteasome assembly chaperone 1)
- RAC2 (Rac family small GTPase 2)
- RBM6 (RNA binding motif protein 6)
- RNMT (RNA guanine-7 methyltransferase)
- RPAP1 (RNA polymerase II associated protein 1)
- SHC1 (SHC adaptor protein 1)
- USP14 (ubiquitin specific peptidase 14)
- ZDHHC6 (zDHHC palmitoyltransferase 6)
- ZNF79 (zinc finger protein 79)
- ZNHIT6 (zinc finger HIT-type containing 6)
